KCNJ14
Homo sapiens, Enrichr library LINCS L1000 CRISPR KO Consensus Sigs

Set type: genes differentially expressed after knockdown, knockout, mutation or overexpression of the named gene
Resource: https://maayanlab.cloud/sigcom-lincs/#/Download

Up-regulated or higher (244):
ABCC4 ABCF3 ABHD6 ACP2 ACP5 ADAMTS1 AFP AK1 AKR1C2 ALAS2 ALDH3B2 AMD1 AMDHD2 AMMECR1 ANXA6 AP1M2 AQP3 ARMCX5 ASCC2 ATP10D ATP1A1 ATP2B4 ATP6V0E1 ATP6V0E2 B3GAT3
BCAS3 BCL11A BEX3 BMI1 BRD9 CALCA CAPRIN2 CAVIN3 CD59 CD7 CDH1 CDH6 CFB CH25H CHI3L2 CHMP7 CHST1 CHST2 CKAP4 CLCN3 CLEC2B CLGN COL4A5 COL9A2 COL9A3
COMMD3 COPS7A CRABP1 CRABP2 CSRP2 CST7 CTSA CTSB CYCS CYP1B1 CYP4B1 DCLK1 DLK1 DNAJC12 DUSP2 EGFL6 EIF5B EPHX3 ERP29 EXT1 FAM234B FAM86B1 FAT2 FBLN1 FCMR
FGG FKBP10 FKBP11 FOLR1 FOSB FZD10 G6PD GALNT1 GALNT10 GALNT2 GALNT7 GNG12 GPC3 GPM6B GRIA2 GTF2H4 HAS2 HEBP1 HLTF HOXC10 IFI16 IGFBP2 IGFBP4 IKBKE IL13RA2
IL27RA IL2RG IL32 IL6ST JARID2 KDELR3 KIF2C KRT13 KRT14 KRT15 KRT16 KRT17 KRT19 KRT31 KRT5 LAPTM4B LGALS3BP LIMCH1 LPAR1 LTBR LTF LY96 MAD1L1 MAGEA1 MAGEA12
MAGEA3 MAGEA6 MAGED1 MAP3K6 MAPKAPK5 MBP MDK MED13L MFAP2 MFSD12 MLF1 MLPH MPV17 MSMB MTCL1 MYO6 NAV2 NAV3 NBAS NBL1 NCBP2 NCDN NEFH NEU1 NOTCH2
NOTCH2NLA NPR3 NSMF NTRK2 ODC1 P3H2 P3H4 PAK1IP1 PCSK1 PDZK1IP1 PHLDA2 PIP4K2A PITPNC1 PKP1 PLAAT4 PLAC8 PLCB1 PLEKHA4 PLEKHF1 PMEL PPP1R13B PPP1R2 PRDX2 PRDX6 PRR7
PRSS21 PSMD10 PTN PTX3 RCN1 RGS16 RND3 ROBO1 RRAS2 RRBP1 RUNX3 S100A7 SCARA3 SCG5 SCGB1A1 SCNN1B SEL1L3 SELENBP1 SEMA4C SERPINA3 SERPINE2 SERPINH1 SF3B5 SFTPD SIX1
SLC16A6 SLC2A1 SLC34A2 SLC4A4 SLIT2 SLPI SMPD1 SMYD3 SNAI2 SOCS3 SOHLH2 SPINK5 SPOCK2 SPRR2B SRD5A1 SRPX STC2 STEAP1 SUCO SUPV3L1 TACSTD2 TAPBP TARP TAX1BP3 TEX10
TFAP2C TKTL1 TM4SF1 TNC TNFAIP3 TOMM34 TPST1 TRAF4 TRIM37 TTC19 TXNDC9 UBE2L6 UXS1 VTCN1 WIPF1 WNT5A WNT5B XCL1 ZIC1

Down-regulated or lower (246):
RNF128, PCTP, IFIT1, ELP1, PTGIS, COL15A1, MAP2K1, MAFG, TYROBP, SCD5, ACAT1, PHLDA1, ABCC3, CPE, FXYD6, GINS1, CCND2, GRB7, PLCXD1, SORBS1, MNDA, LGALS4, ACTN2, TGFB1I1, ANXA4,
KLK10, FDPS, SAP30, CAV2, DMD, CLEC11A, CKB, RXYLT1, PTK2, VDAC1, UGT2B15, DHFR, ARPP19, AQP9, MAFB, REG1B, KCTD12, KLF7, SPINK4, RNASE1, PILRA, ZBTB38, CYBB, TNFSF10, ZMIZ1,
AGPAT5, SLC39A14, EIF2S3, TNFAIP2, CCR1, PCDH9, CYP2C8, NID1, DIXDC1, SRSF1, COLEC11, LECT2, ZW10, PCNA, MLXIP, SLN, RGCC, FABP1, ENPP2, CLC, GRHPR, S100P, CTSS, CD99, AREG,
OAS3, TM6SF1, PLS1, FHL1, CYP3A5, HHEX, PID1, TMBIM1, CCP110, CHN1, SPARCL1, LITAF, CANT1, VSIG4, EREG, FILIP1L, ADIRF, TNNT1, ALDH1A1, FOXO1, RSL24D1, FRY, ZNF395, MS4A4A, HILPDA,
MX1, DHRS9, ST3GAL6, MBD2, CAMK2N1, MCAM, AIF1, PLD3, F2R, CALHM2, ZBED1, IRS2, BLNK, SRC, MS4A3, GNE, FCGR2C, KCNJ8, DAXX, FPR1, MAPRE2, RDX, MYO5C, JCAD, CSF1R,
CXCL3, MYRF, PLN, DPYSL2, SYBU, AKT3, CYP4F2, ACOT9, LST1, DPT, ITSN1, SLCO4A1, SLC27A2, TOX3, SLC12A2, CLEC4A, C7, BID, REG1A, RTN2, ADH1B, EIF1AY, AOC3, IL17RB, CA2,
RASA4, CDC42SE1, PLXNB2, OPHN1, DAPK1, CALD1, CST1, SLC29A1, RNH1, RGS5, COQ8A, TSPAN7, MT1G, RFC5, EFHD1, KDM5D, TMEM176B, NME4, ADAP1, DENND4C, BIRC3, TM4SF4, SAMD4A, TPM4, FAM13A,
DPP8, TIMP3, CEP68, CDO1, PGAM1, ANXA3, MTHFD1, CHN2, CD93, SHC1, TREM1, CXCL10, POLE3, ZNF281, LDB3, PTGER3, CSF2RB, AFM, VWF, AADAC, PCSK5, TACC1, CD86, PCK1, ANXA10,
PDK4, RAPGEF4, ALOX5, FLT1, FCGR2A, NCF2, PRIM1, SMAD4, CXCL11, IGFBP5, HSD11B1, AHCY, CYP4F3, CFD, CST3, NFIB, INSR, GATM, F13A1, FOLR2, CRK, RAB11FIP1, LEFTY1, FCGRT, MS4A6A,
RPS4Y1, CCNB1, RAPGEF5, SLC31A2, VASP, ADAT1, PKP2, C5AR1, FCER1G, LYZ, REG3A, CD14, UGT2B4, CYP1A2, FBXO21, CEACAM6, GPX2, CAV1, GATA6, KRT81, S100A9
